Zmat3 (DataSet_11_284)
Mus musculus, KnockTF

Method: differential expression after knockdown or knockout of a transcription factor or cofactor; direction is not given

Most changed genes, in the source's order (500):
Pcdhga10, Tbx4, Slco3a1, Smoc1, St8sia4, Slc16a7, Pcdhac2, Trpa1, P2ry1, Kcnd2, Pdzrn3, Rai2, Slc8a1, Mroh2a, Cyyr1, Hnf1b, Cbln2, Plek, Xylt1, Sgcd, Acan, Gsc, Cdc50b, Cyp7b1, Prss27,
Palmd, Nkx2-5, Adam12, Fat4, Bpifc, Dock10, Krt18, Gdap1, Muc4, Fgf13, Sox2, Ptprd, Plxdc2, Klhl41, Srgn, Pitx1, Vmn2r78, Nkain2, Rspo3, Gm7609, Jph2, Khdrbs2, Ush2a, Slitrk3, Dpysl4,
D630039A03Rik, Lrp1b, Ppargc1a, Or8b53, S100z, Nlgn1, Nlrc4, Cd19, Nrg1, Aldh1a1, Rarres2, Slc44a5, Prrg3, Muc5b, Itgam, Efemp1, Fgl1, Cd300lg, Irx2, Slc7a14, Gm5134, Ly9, Adamts3, Fezf1, Lepr,
D430019H16Rik, Sack1b, Klhl35, Tceal6, Krt36, Sim2, Runx1t1, Frem2, Tenm1, Asb16, Pcsk5, Myh13, Sprr2k, Myh4, Fgd3, Ptprz1, Scn3b, Spink5, Nwd1, Slc5a8, Kcnq2, Cdh4, Tg, Nlrx1, Calcb,
Rnf17, Rims1, Spata31g1, Trim9, Dpyd, Stab2, Fam229a, Wdfy4, Trhr2, Alx4, Hpgds, Ldb2, Ntng1, Il16, Atp12a, Pkp1, Crhr1, Gtsf1, Mme, Ebf4, Henmt1, Rnf222, AW551984, Lhx8, Ankrd1,
Pnldc1, Foxe1, Spo11, Itln1, Kctd12b, Fgf12, Ano2, Grm8, Otof, Arl13a, Slc35f1, Angptl7, Cldn19, Lct, Ugt1a7c, Rbm46, Mroh7, Mansc1, Cmtm5, En1, Nox1, Arhgap40, Ryr3, Acss3, Nags,
Elavl4, Otogl, Kit, Sulf1, Spta1, Cdh20, Gpr88, Hkdc1, Ceacam20, Serpina3n, Fam135b, Abcb11, Tph2, Ina, Alox5, Grik2, Ankrd48, Atp6v0d2, Mas1, Scd4, Slc38a5, Klhl40, Trpm5, Thy1, Spef2,
Krt8, Slc25a21, Klk6, Gpbar1, Htr1d, Tmem26, Fgf9, Pcdh12, Pcdhga8, Slc14a1, Nanos3, Ofcc1, Mesp1, Unc80, Nhlh1, Sult4a1, Cyp7a1, Frem1, Mt4, Prr16, Nmrk2, Ccl22, Gjb5, Cd4, Asphd1,
Dio2, Pcdh10, Fam163a, Sdk1, Otor, Strc, Grin2c, Cpne7, Cul9, Pcdhb5, AU018091, Cwh43, Entpd4, BC030500, Ccdc175, Rorc, Drd4, Rasgrf2, Slfn2, Lrrc36, Frem3, Tlr7, 1700020A23Rik, Gja8, Nxf3,
Tspan11, Tmprss11e, Cxcr3, Bhlhe22, Cdh7, Naip1, Unc5c, Tceal1, Rdh9, Nkx2-9, Vnn1, Spmip5, Spata18, Dsg3, Rarb, Slc28a3, Abcc2, Dkk1, Gsta3, Cabp5, Mdk, Oxct2a, Klb, Tnfrsf13b, Ccdc13,
Slc5a7, Mlip, Ckmt2, Dpys, Kcns3, Lctl, Hp, Col25a1, Cmah, Dok6, Gfap, Cox6a2, Cstad, Igll1, Cimip2b, Acta1, Bmp8b, Zfp92, Efcab10, Krt78, Rbfox1, Sp140l1, Rgs22, Slfn8, Ubxn10,
Mtnr1a, Galr3, Fstl4, Msln, Slc5a9, Fut1, Aqp8, Reep2, Phactr3, Chodl, Lingo2, Hemgn, Zic3, Sis, Rtl1, Capn3, Slc5a10, Il17re, Avp, Sfrp1, Ptges, Slfnl1, Cxcl12, Gpm6a, Mchr1,
Nkx3-1, Zfp831, Fermt1, Ebf1, Ca8, Atp8b4, Ptpn5, Pid1, Hc, Gpr34, Kcns1, Nkx6-2, Col22a1, Ttc39d, Ptcra, Kcng3, Emilin3, Tmprss6, Siglecg, Evx1, Hsf5, Acot6, Atp8b1, Slc1a6, Morc2b,
Insm2, Lims2, Barhl1, Spesp1, Camkv, Ifi27l2a, Ampd1, Vat1l, Kcnj14, Ugt8a, Slc2a7, H2-M10.2, Arsi, Tdrd9, Prl2c3, Hapstr2, Rasgef1c, Mpeg1, Tal2, Prss57, Cpa2, Xlr, Vwde, Rbm24, Aanat,
Nog, Gm5464, BC051019, Vwce, Lbp, Lhfpl7, Kcnk1, D430041D05Rik, Mlana, Klre1, Nutm1, Camp, Csf3, Ptprq, Gpr27, Ppm1n, Notum, Celsr3, Nr2e1, Lyl1, Esrrg, Pth2r, Cyp3a57, Rab44, Tyr,
Ldlrad2, Adcy10, Serpinb6d, Itgad, Ebf2, Eln, Nps, Rem1, Elmod1, 6330409D20Rik, Robo4, Tmem40, Snx31, Kcnk3, En2, Ltbp2, Gck, Pdpn, Htr1b, Rasgrp1, Tlr13, Slc24a2, Hamp, Entpd3, Olfm2,
Chgb, Slitrk4, Lcp1, Actc1, Tcf15, Ppp1r3g, Abcc9, Gm11541, Cd3e, Npffr1, Grp, Col24a1, Gipc2, Dcaf12l2, Tlr6, Mgl2, BC048644, Slc18a1, Fabp2, Ace, Or10v5, Fscn2, Vmn2r79, Aard, D130043K22Rik,
Grid2, 4930544D05Rik, Tulp1, Fut7, Clec2d, Grid2ip, Klhl14, Fgfr4, Nodal, Gucy2g, Usp50, Cacna1d, Mcoln2, Tmem151a, Ifitm5, Mtcl3, Sprr1a, Tspyl3, Pcdhgb1, Gad2, Rbks, Gpr45, Tssk1, Aass, She,
Gal, Or2y1g, Faim2, Dcdc2a, Sox7, Foxn4, Akap14, Tmem150c, Zmynd15, Lama4, Slc51a, Lrrtm2, Lrfn5, Plxdc1, Nudt15, Atp1b2, Phox2a, Ms4a15, Kank4, Padi2, Rab33a, Paqr6, Spock3, Vstm2l, Zfr2,
Chac1, Ecscr, S100a2, P2rx7, F2, Slfn5, Lrrc10, Slc5a2, Mia, Gm867, Kctd19, Hs6st3, Orm3, Fxyd7, Efcc1, Bdkrb1, Ppp1r14d, Gcgr, Mfap4, Hapln2, Rprm, Gng13, Fer1l4, Tmem238, Fgf3
